BRD-A03816571_CP 55,940_HA1E_6.0_h_10.0_um
Homo sapiens, Harmonizome dataset LINCS L1000 CMAP Signatures of Differentially Expressed Genes for Small Molecules

Set type: small molecule perturbation
Association: gene-small molecule associations by differential expression of gene following small molecule perturbation
Measurement: gene expression by L1000 assay

Increased expression (59):
- SLC16A3 (solute carrier family 16 member 3)
- EGFR (epidermal growth factor receptor)
- SLC39A4 (solute carrier family 39 member 4)
- CCND2 (cyclin D2)
- PTX3 (pentraxin 3)
- MAP2K3 (mitogen-activated protein kinase kinase 3)
- G0S2 (G0/G1 switch 2)
- 1060P11.3
- STK26 (serine/threonine kinase 26)
- KLF6 (KLF transcription factor 6)
- IFI27 (interferon alpha inducible protein 27)
- CRIP1 (cysteine rich protein 1)
- PLOD2 (procollagen-lysine,2-oxoglutarate 5-dioxygenase 2)
- DLK1 (delta like non-canonical Notch ligand 1)
- PGK1 (phosphoglycerate kinase 1)
- SOX9 (SRY-box transcription factor 9)
- SAT1 (spermidine/spermine N1-acetyltransferase 1)
- F3 (coagulation factor III, tissue factor)
- RPS4Y1 (ribosomal protein S4 Y-linked 1)
- ADGRE5 (adhesion G protein-coupled receptor E5)
- IGF2BP3 (insulin like growth factor 2 mRNA binding protein 3)
- HACD1 (3-hydroxyacyl-CoA dehydratase 1)
- S100A2 (S100 calcium binding protein A2)
- KRT5 (keratin 5)
- LDLR (low density lipoprotein receptor)
- GRWD1 (glutamate rich WD repeat containing 1)
- IGFBP7 (insulin like growth factor binding protein 7)
- TREM1 (triggering receptor expressed on myeloid cells 1)
- DDX3Y (DEAD-box helicase 3 Y-linked)
- ETS1 (ETS proto-oncogene 1, transcription factor)
- ARHGAP29 (Rho GTPase activating protein 29)
- TNIP1 (TNFAIP3 interacting protein 1)
- SFRP1 (secreted frizzled related protein 1)
- BNIP3 (BCL2 interacting protein 3)
- KLK11 (kallikrein related peptidase 11)
- GPX3 (glutathione peroxidase 3)
- SLC19A2 (solute carrier family 19 member 2)
- CXCL8 (C-X-C motif chemokine ligand 8)
- NAMPT (nicotinamide phosphoribosyltransferase)
- TACSTD2 (tumor associated calcium signal transducer 2)
- STC2 (stanniocalcin 2)
- IRX5 (iroquois homeobox 5)
- EIF1 (eukaryotic translation initiation factor 1)
- GSTO1 (glutathione S-transferase omega 1)
- LAMC2 (laminin subunit gamma 2)
- KDELR3 (KDEL endoplasmic reticulum protein retention receptor 3)
- LGALS8 (galectin 8)
- HMOX1 (heme oxygenase 1)
- MAPKAPK5 (MAPK activated protein kinase 5)
- DUSP5 (dual specificity phosphatase 5)
- SFN (stratifin)
- DUSP6 (dual specificity phosphatase 6)
- FOXC1 (forkhead box C1)
- NRIP1 (nuclear receptor interacting protein 1)
- HMGA2 (high mobility group AT-hook 2)
- CCND1 (cyclin D1)
- PLK2 (polo like kinase 2)
- DUSP3 (dual specificity phosphatase 3)
- DUSP4 (dual specificity phosphatase 4)

Decreased expression (40):
MTUS1, THBS2, TCF4, TRIM2, TLE4, DEPP1, GPNMB, CRK, IKZF1, VAMP1, SLCO3A1, RGS5, ATP2A3, FLT1, CEMIP, S100A8, SYT1, LYZ, NUSAP1, EPAS1, IPO13, CXCL12, NTS, CPE, SLC2A5,
XIST, ARNT2, ALDH1A1, DACT1, YWHAE, VSNL1, RTN1, LPAR6, GAP43, PON3, PIP5K1B, DHRS3, PDGFD, LBH, STS
